Organism: Rattus norvegicus
Source: Enrichr library DrugMatrix
Set type: genes differentially expressed in rat or human cells and tissues after a compound
Resource: https://ntp.niehs.nih.gov/drugmatrix/

Up-regulated or higher (343):
Acadvl, Acsl3, Acsl4, Adcy3, Adh1c, Adora3, Aifm1, Akr7a3, Akt2, Alad, Alcam, Aldh3a2, Amfr, Amhr2, Anapc2, Ankrd13c, Anxa1, Ap2m1, Appl1, Arf4, Arfgap3, Arhgap27, Arhgap39, Arid2, Arl2bp,
Asic3, Atp2b1, Atp5mf, Atp5po, Atp6ap2, Bag3, Baiap2, Bpnt1, C1qb, C1qbp, Calm3, Cand1, Capn15, Cblb, Ccn2, Ccni, Cd53, Cdk11bl1, Cdv3l1, Cela1, Cert1, Cfl1, Chd1l, Chmp5, Cib1,
Cipc, Cks2, Clta, Cltc, Cltrn, Cmbl, Cndp1, Cnn3, Cnppd1, Cog2, Col4a1, Col4a5, Col6a3, Copa, Cops9, Cp, Cpeb4, Cpt2, Cryz, Ctsh, Cubn, Cxcl12, Cxhxorf38, Cyb5a, Cyp2e1,
Cyp51, Dab2ip, Dcn, Ddc, Defb1, Dek, Dennd5a, Diaph1, Dnajc24, Dnpep, Dpp4, Dsp, Dync1li2, Dynll1, Dyrk2, Eif4a1, Eif5, Emc3, Enpep, Ephx1, Ephx2, Eps8, Etnk1, Ezr, Fabp1,
Fcgrt, Fem1b, Fhl1, Fkbp5, Folr1, Furin, Gar1, Gchfr, Gclc, Gda, Ggh, Ghdc, Gipc2, Gk, Glrx3, Grem1, Gsta2, Gsta3, Gstp1, Gstt3, Hadhb, Herpud1, Hipk1, HIST1H4B, Hmga2,
Hmgn1, Hnrnpk, Hspe1, Ibsp, Id1, Ifngr1, Igfbp3, Immt, Inmt, Itm2c, Itpa, Itprid2, Ivd, Ivns1abp, Jade1, Jagn1, Kcna2, Kdelr1, Kel, Kiaa1191, Klc4, Klf15, Klf9, Krt7, Lamtor1,
Ldha, Ldhal1, Lgals3, Lhfpl6, Lmbrd1, LOC120101643, LOC690109, Lrp2, Lrpap1, Lyplal1, Macroh2a1, Man2c1, Mat2b, Med25, Mgat4b, Mgp, Mgst1, Minpp1, Mmp11, Mrfap1, Mrpl43, Msl2, Msrb1, Mtarc2, Mtss1,
Mxd4, Myh9, Nat8f3, Ndfip1, Ndufa3, Ndufa5, Ndufb11, Necap1, Nedd4, Nedd4l, Nek7, Nit1, Nlgn2, Nme1, Nme3, Npm1, Nptxr, Nr1d2, Nr1h4, Nsf, Nsmce2, Numb, Odc1, Osbpl9, Pabir1,
Pah, Palm2akap2, Papss2, Park7, Pcca, Pccb, Pck1, Pcolce, Pecr, Pi4ka, Plac8, Plcg1, Pnpla2, Pnrc2, Popdc2, Ppcs, Ppfia4, Ppp2ca, Prelid1, Prkd3, Psma2, Psmb7, Psmc1, Psmd2, Ptcd3,
Ptgds, Qki, Rab11a, Rack1, Rapgef5, Rarres2, Rbbp7, Rbp1, Rela, Retsat, Rheb, Rhoc, Rin2, Rnf19a, Rnpep, Rock2, Rpl12, Rpl23, Rpl32, Rpl6, Rps10, Rps11, Rps17, Rps19, Rps20,
Rps3a, Rps6, Rps8, Rpsa, Rrp1, Rufy1, Sar1b, Sccpdh, Sdcbp, Sec31a, Selenof, Sfrp2, Slc15a1, Slc19a1, Slc22a1, Slc22a12, Slc22a2, Slc37a4, Slc38a2, Slc44a4, Slc4a4, Slc6a18, Slc6a8, Slc7a7, Slu7,
Smad4, Snrpel1, Snw1, Sod1, Son, Sorbs1, Sparc, Sparcl1, Spp2, Spsb1, Sptbn1, Srsf5, Stat3, Stk10, Stmn1, Stt3b, Sub1, Sult1a1, Sult1c2a, Sypl1, Tacr1, Tbxa2r, Tcf4, Tcp1, Tgoln2,
Timm13, Timm8a1, Tmed9, Tmem150a, Tmem252, Tmem39b, Tmem50a, Tnc, Tnfrsf12a, Tnfsf12, Tns1, Tob2, Tprg1l, Tpt1, Trak1, Trappc6a, Trpc4ap, Trpm7, Tsc22d1, Tsc22d3, Tsc22d4, Tsku, Tspan1, Tubb4b, Txn1,
Ube2b, Ubqln4, UGT1A6, Uqcrh, Utp3, Uty, Vim, Vps51, Wbp1l, Wbp2, Wdr1, Wls, Wnk4, Wsb2, Xylb, Ybx3, Zc3h15-ps3, Zfp354a

Down-regulated or lower (257):
Aadat, Abcb6, Abcc4, Abhd17c, Acaa2, Acsm2, Adamts1, Adprs, Adss2, Agtrap, Ahcy, Akr1a1, Alas2, Amacr, Anapc11, Apcs, Apoe, Araf, Arl6ip5, Aspa, Atf3, Atp5f1a, Atp5f1c, Atp5f1d, Atp5mc1,
Atp5mc2, Atp5mc3, Atp5pb, Atp6v0e2, Banf1, Bckdhb, Bdh2, Bri3, Btf3, Btg2, Bud31, C10h5orf15, C18h18orf32, C1galt1c1, Calb1, Ccl2, Ccl6, Cd63, Cd74, Cdc42, Ces1c, Chchd3, Ciao2a, Cisd1, Cisd3,
Cnih4, Cnpy3, Commd6, Comt, Cops2, Cops6, Cotl1, Cox5a, Cox7b, Cpq, Cpt1a, Crym, Cstb, Cth, Cul3, Cxxc5, Cycs, Cyp4a8, Dapk1, Dcxr, Depp1, Dgkg, Dhrs11, Dio1, Dpys,
Dram2, Dstn, Echs1, Eci3, Eef1b2, Eef1g, Egf, Eif2s1, Eif4e, Emc10, Erap1, Esd, Espn, Ets2, Fads1, Fah, Fat1, Fbxw5, Fmo1, Fmo3, Fos, Fth1, Fuom, Fxyd2, G6pc1,
Gadd45a, Galnt11, Gbe1, Gclm, Gdi2, Grhpr, Grn, Gucy1b2, Guk1, Haao, Hadh, Hao2, Hbs1l, Hddc3, Hibadh, Hikeshi, Hk1, Hnmt, Hoga1, Hspa5, Hspa8, Iah1, Id2, Ier2, Igfbp5,
Irak1, Irf2bpl, Isg20l1, Jun, Junb, Kank1, Kansl2, Klc2, Klk1b3, Lactb2, Lcp1, Ldhb, Ldhd, Lhpp, LOC103690178, LOC685548, Lrpprc, Lsm14a, Lsm5, Mpc1, Mpp1, Mpst, Mrpl10, Mrpl28, Mrpl41,
Mrpl45, Mrps14, Mrps23, Mrps35, Mrps9, Mtch2, Mtmr2, Mtmr6, Mtx2, Ndrg1, Ndufb5, Ndufb8, Ndufs2, Ndufv2, Nlrp6, Nr2f6, Nudt18, Nudt4, Ostf1, P4hb, Pacsin2, Pdia3, Pdk2, Pfdn5, Pgam1,
Phb2, Plekhb2, Plin3, Plpbp, Plpp2, Plpp3, Pnrc1, Ppp1cb, Prkra, Prodh2, Prph, Psph, Ptgr2, PTHR1, Ptpn21, Pts, Pyroxd2, Ran, Rhot1, Rida, Rnaset2, Rpl10, Rps15, S100a16, Samm50,
Scoc, Sdhb, Selenop, Sema6a, Serf2, Sert1, Slc16a1, Slc25a10, Slc25a25, Slc25a3, Slc25a30, Slc3a1, Slc3a2, Slc45a4, Slc7a12, Smad5, Smagp, Smc1a, Smpd1, Snx3, Snx6, Sostdc1, Spcs3, Src, Sumo3,
Sytl2, Tardbp, Tceal9, Tfam, Tff3, Tfrc, Thada, Thrap3, Timm10, Tmed7, Tmem134, Tmem147, Tmem14c, Tmem183a, Tmem51, Tspan3, Tst, Txndc15, Tyrobp, Ugdh, Umod, Upb1, Uqcrc2, Uso1, Usp3,
Vdac2, Vps29, Xpo1, Ywhah, Zfp36, Zfp36l1, Zfp462

Set: Sulfamethoxazole-1000 mg/kg in Water-Rat-Kidney-3d
